# CRCGN011_HEPG2_24H:M04

Organism: Homo sapiens
Source: Harmonizome dataset Carcinogenome Chemical Perturbation Carcinogenicity Signatures
Set type: small molecule perturbation
Association: gene-small molecule perturbation associations by differential expression of gene following small molecule perturbation
Measurement: gene expression by L1000 assay

resorcinol 4.88 um perturbation at 24 h in HEPG2 (Carcinogenome)

Increased expression (33):
CIAO3, PPARG, MCOLN1, INPP4B, NOTCH1, C2CD2, RRS1, ABHD4, DCUN1D4, KCNK1, ETS1, P4HTM, CEBPZ, LOC122526780, DHDDS, POLR1E, COL11A1, JADE2, REXO4, FASTKD5, COG4, CYCS, IKBKE, VGLL4, OSGEP,
DIPK1A, SMAD3, TUBA4B, RPUSD2, CCNF, SH2D4A, SRBD1, NHEJ1

Decreased expression (41):
- GNAS (GNAS complex locus)
- ADI1 (acireductone dioxygenase 1)
- IARS2 (isoleucyl-tRNA synthetase 2, mitochondrial)
- HACD3 (3-hydroxyacyl-CoA dehydratase 3)
- ITFG1 (integrin alpha FG-GAP repeat containing 1)
- LDHD (lactate dehydrogenase D)
- TUBB6 (tubulin beta 6 class V)
- HMGCS1 (3-hydroxy-3-methylglutaryl-CoA synthase 1)
- CDC25B (cell division cycle 25B)
- PCNA (proliferating cell nuclear antigen)
- SLC35F2 (solute carrier family 35 member F2)
- FIS1 (fission, mitochondrial 1)
- CCNB2 (cyclin B2)
- YTHDF1 (YTH N6-methyladenosine RNA binding protein F1)
- MAP4K4 (mitogen-activated protein kinase kinase kinase kinase 4)
- LPAR4 (lysophosphatidic acid receptor 4)
- HGFAC (HGF activator)
- ZNF460 (zinc finger protein 460)
- SERGEF (secretion regulating guanine nucleotide exchange factor)
- AZGP1 (alpha-2-glycoprotein 1, zinc-binding)
- HS3ST3A1 (heparan sulfate-glucosamine 3-sulfotransferase 3A1)
- PDHX (pyruvate dehydrogenase complex component X)
- NINL (ninein like)
- SIPA1 (signal-induced proliferation-associated 1)
- PLXDC1 (plexin domain containing 1)
- AKR1D1 (aldo-keto reductase family 1 member D1)
- OTUD7B (OTU deubiquitinase 7B)
- DKK2 (dickkopf Wnt signaling pathway inhibitor 2)
- BCAP29 (B cell receptor associated protein 29)
- TRMT9B (tRNA methyltransferase 9B (putative))
- TIMP1 (TIMP metallopeptidase inhibitor 1)
- SCAMP2 (secretory carrier membrane protein 2)
- CHD3 (chromodomain helicase DNA binding protein 3)
- ADRB1 (adrenoceptor beta 1)
- RYR1 (ryanodine receptor 1)
- CCNK (cyclin K)
- SPATA1 (spermatogenesis associated 1)
- BRDT (bromodomain testis associated)
- NPTN (neuroplastin)
- PHF14 (PHD finger protein 14)
- NKX2-2 (NK2 homeobox 2)
